Set: Diethylstilbestrol-2.8 mg/kg in Corn Oil-Rat-Kidney-0.25d
Species: Rattus norvegicus
Database: Enrichr library DrugMatrix
Set type: genes differentially expressed in rat or human cells and tissues after a compound
Resource: https://ntp.niehs.nih.gov/drugmatrix/

Up-regulated or higher (303):
Ranbp1, Tspan8, Klf9, Dram2, Mpst, Bri3, Nlrp6, Gal, Faap24, Lhpp, Dmgdh, Slc49a4, Popdc2, Odc1, Slc37a4, Ibsp, Pyroxd2, Msl2, Slc4a4, Creg1, C10h5orf15, Tmem254, Rab3ip, Osbpl9, Abcc4,
Rpl10, Mrfap1, Pnp, Psme2, Cyb5b, Scnm1, Npm1, Ppp2ca, Tuba1b, Timm13, Dynll2, Fxyd2, Pgk1, Nptxr, Tmed9, Katnbl1, Ywhah, Nr1h4, Asxl1, Ndufaf3, Calb1, Txnip, Gatm, Pcbp4, Atp1b3,
Comt, Arl8a, Pax8, Psma1, Vps29, Sec11a, Cmpk1, Glod5, Sars1, Glmp, Med1, Cela1, Nfib, Tmed10, Cdk20, Ugp2, Pole4, Taldo1, Rab11b, Hspbap1, Abca2, Cd63, Rims2, Ssr2, Slc6a8,
Smim14, Rab11a, Ghdc, Tln2, Tbc1d22b, Src, Cyp4a8, Iah1, Ltbp4, Vapb, Hmga2, Map3k12, Adora3, Abhd17c, LOC103690178, Rack1, Araf, Srm, Ppp4r3a, Churc1, Cpt1a, Prps1, Hand1, F3, Dpp7,
Pmp22, Sag, Selenop, Mlycd, Tent4b, Palm2akap2, Slc29a3, Cth, Wdr12, Dapk1, Tpm4, Tmem50a, Nherf1, Immt, Hnrnpa1, Espn, Kmt5a, Hpcal1, Rheb, Tacr1, Fundc1, Slc7a7, Csnk1d, Chmp6, Bgn, Prdx1,
Paf1, Serpini2, Dio1, Slc35b4, Mgat3, Cisd1, Urah, Rraga, Kat2b, Pcmtd2, Myh9, Mrps5, Ppp2r1b, Rrp7a, Etf1, Hoga1, Anp32a, Ppargc1a, Atp5pb, Tns1, Cpq, Tgm2, Ethe1, Plpp3, Akr1b15,
Rad23b, Pgrmc1, UGT1A6, RGD1561181, Pgap6, Dao, Lrp2, Acsl4, Ca2, Sult1c2a, Pgam1, Isca2, Canx, Kmt2b, Ubqln1, Utp3, Stard10, Nsmaf, Akr7a3, Ammecr1l, Hspa8, Plekhb2, G0s2, Bzw1, Srsf5,
Hrg, Ssb, Cxhxorf38, Ctss, Mmp2, Gldc, Usp2, Fth1, Maged2, Fh, Nedd4, Ipmk, Gstp1, C5h1orf210, Tmem50b, Plekha1, Cotl1, Slc3a1, Mrps7, Lamtor2, Vdr, Slco1a1, Sc5d, Acyp1, Ephx2,
Smad5, Pck1, Acsm2, Herpud1, Slc3a2, Tubb4b, Atp6v0b, Micos10, Ctcf, Dusp2, Psph, Rpl10a, Wbp2, Baat, Kcna2, Hnmt, Slc25a3, Agxt2, Ak3, Ddc, LOC302085, Ezr, Pklr, Glyatl2, Pnpla2,
Txn1, Abhd14a, Cops9, Paxx, Gda, Mphosph8, Vps51, Acy1, Dlat, Psmd3, Fat1, Degs1, Ndufa10l1, Hsd11b2, P4hb, Hspa5, Pawr, Capn15, Suclg1, Ube2b, Arhgap27, Chd3, Gadd45a, Ssrp1, Slc38a3,
Pabir1, Tnfrsf12a, Psma6, Prss8, Farsb, Smagp, Pllp, Pecr, Inhbe, Clcn1, Taf13, Nubp1, Tsc22d1, Mettl3, Tarbp2, Larp7, Dab2ip, Guk1, Maf, Ddx1, Btbd2, Bcr, Slc40a1, Neu1, Mag,
Idh3g, C1qc, Ovca2, Nlgn2, Eps8, Fbxw11, Chst10, Scn4a, Papss1, Adh1c, Mrps12, Abcd3, Sert1, Lamp1, Naxd, Foxa3, Cltrn, Cdr2, Dpys, Ugdh, Gsr, Aif1, Ces1c, Npc2, Banf1,
Shmt2, Snx3

Down-regulated or lower (297):
Aadat, Acadl, Acads, Acat1, Acss2, Adi1, Auh, Ahcy, Akr1a1, Akr1b1, Aldh6a1, Amfr, Anapc5, Ankrd10, Ankrd13c, Anpep, Anxa1, Arf4, Arl6ip5, Arl8b, Aspa, Atp1b1, Atp5f1a, Atp5f1c, Atp5mc1,
Atp5mf, Atp5po, Atp6ap2, Atp6v1a, Atp6v1c1, Atp6v1f, Bbs2, Bcap31, Bckdhb, Bkgd, Bnip3l, Brk1, Brox, Calml4, Casr, Ccni, Cd74, Cdc50a, Cdh1, Cdo1, Cdv3l1, Chchd3, Chd1l, Chpt1, Cisd3,
Cltc, Cmbl, Cnn3, Cnot2, Coa5, Cox14, Cr1l, Crat, Crb3, Cryab, Cryz, Ctsh, Ctsl, Cul3, Cxcl12, Cycs, Cyp2e1, Dcn, Defb1, Dgkg, Dpp4, Dus1l, Eci3, Eef1b2, Egf,
Ehd1, Ehhadh, Eif2b4, Eif3g, Eif5, Enpep, Erlin1, Esd, Etfb, Fahd2a, Fbln5, Fhl1, Fmc1, Fmo3, G6pc1, Gabarap, Galm, Galnt11, Gamt, Gbe1, Gc, Ggh, Glb1, Glul, Gnb1,
Gnmt, Gpm6a, Gpx3, Grhpr, Gsta2, Gstt3, Gucy1b2, Hadh, Hao2, Hbs1l, Hdip1, HIAT1, Hnrnpk, Hnrnpm, Hspe1, Id2, Ifrd1, Igfbp5, Ip6k1, Irf7, Itm2c, Kank1, Kdelr2, Kgd4, Khk,
Kifc1, Kmo, Krt7, Lactb2, Lamtor3, Ldhb, Ldhd, LOC100910973, LOC685548, LOC690109, Ltap1, Lyplal1, Macrod1, Manba, Map4k3, Mat2b, Mcrip2, Mdh1, Mdh2, Mgat4b, Mgmt, Mier1, Mif, Mpc1, Mrpl16,
Mrpl41, Mrpl53, Mrps30, Mrps33, Mrps35, Msrb1, Mtarc2, Mtmr6, Mxd4, Nap1l4, Ncbp1, Ndufa3, Ndufa5, Ndufb10, Ndufb5, Ndufb7, Ndufb8, Ndufs2, Ndufv2, Nid2, Ninj1, Nit1, Nit2, Nme2, Nnt,
Nptn, Nrep, Nudt4, Oplah, Osgin1, Pacc1, Pacsin2, Pah, Park7, Pcbp1, Pcca, Pcolce, Pcyt1a, Perp, Pfdn5, Pgcka1, Pi4ka, Pitrm1, Pmpca, Ppfibp1, Ppp1ca, Ppp1r1a, Ppp2cb, Prph, Psat1,
Psma2, Psma4, Psma5, Psmb3, Psmc2, Psme1, Ptcd3, PTHR1, Pts, Pttg1ip, Pxmp2, Rab17, Rab29, Rab5if, Rab6a, Rbbp7, Rbis, Rbp1, Rnaset2, Rnf128, Rpl12, Rpl23, Rpl32, Rps10, Rps11,
Rps15, Rps17, Rps19, Rps20, Rps3a, Rps6, Rps8, Rpsa, Rsrc2, Rtcb, S100a1, S100a4, Samm50, Sar1b, Scoc, Scrn2, Sdcbp, Sdhb, Sdhd, Selenof, Selenoh, Septin4, Sft2d2, Slc19a1, Slc22a18,
Slc22a2, Slc25a10, Slc25a30, Slc2a5, Slc38a2, Slc7a12, Slco1a8, Snw1, Sod1, Sorbs1, Sostdc1, Sparc, Spp1, Spp2, Stmn1, Tagln2, Tbca, Tceal9, Tff3, Tgoln2, Thnsl2, Timm10, Tm9sf2, Tmed7, Tmem11,
Tmem14c, Tmem150a, Tmem176a, Trim35, Tsc22d4, Tspan3, Ubl3, Umod, Upb1, Uqcrh, Urod, Vdac2, Vdac3, Vegfa, Vim, Washc3, Wdr1, Wdr13, Wfdc2, Xpo7, Ybx3, Zfp36l1
